LJP006 A375 24H-NVP-TAE684-1.11
Homo sapiens, Enrichr library LINCS L1000 Chem Pert

Set type: genes differentially expressed after treatment with a drug or compound
Resource: https://clue.io/

Up-regulated or higher (141):
RHOV, ASS1, YBX3, GDF15, SOD2, MINDY1, FDXR, SPATA20, PRUNE2, TRIM2, NEU1, IGF1R, BTG2, FCGBP, OPTN, HLA-DMA, CASP10, ERBB3, TP53I3, SAT1, TRIM22, MVP, VWA5A, NACC2, CREBL2,
NUPR1, PNRC1, MAFF, CXADR, MAGEA6, HLA-DRA, CTSA, HLA-E, CYFIP2, CFH, CEBPD, LPAR6, GABARAPL1, PRNP, TMEM135, CCNG1, PIK3IP1, LY96, TXNIP, SULT1A1, APOD, AHNAK2, NEAT1, SLC6A8, PYCARD,
PRKD1, SVIL, SCNN1A, MAGED2, SPON2, SOX2, RPS27L, MTUS1, SMPDL3A, GAS6, SAMD4A, CCPG1, H2BC12, IGFBP6, KIZ, SSPN, ZMAT3, TFPI, ALDH1A1, TGFBR3, LPIN1, FOXO4, H2AC6, PHYH, H2BC5,
SQSTM1, TNFRSF10B, C3, RIPOR2, QPCT, YPEL5, LGALS3BP, MTSS1, SLC67A1, LDLR, SERPINF1, BCL6, LXN, GULP1, ORAI3, ETHE1, PDCD4, SLC27A3, GBP2, TPP1, CFB, MXI1, MAGEA3, TOX, BEX4,
CES2, WDR45, ABLIM1, EAPP, ITM2B, IRS2, VAT1, PTGS1, NRCAM, ANXA4, HLA-DPA1, GRN, CDIPT, SCD, GRB7, TMT1A, HCFC1R1, GSTT1, RETREG1, RSRP1, DDB2, FDFT1, PBXIP1, SULF1, AKR1C3,
ATP9A, TOB1, PTP4A3, PDGFD, GSN, EPHA3, CDKN1A, SPTSSA, C1RL, SC5D, MNT, HMGCS1, DPP4, DNAJB2, EFNA1, MAF

Down-regulated or lower (188):
CDC45, CENPE, USP1, WNT5A, EIF4E, MYLK, KIF20A, CIT, SERPINA3, SMC4, NEK2, HMMR, YKT6, SEPHS1, TK1, ZNF22, KIF23, TDP1, GTSE1, NAV3, HBB, SHCBP1, KCNE4, SPC25, SKP2,
PRC1, CDC42, AUTS2, C2CD2, TIPIN, TTK, CDC7, SUV39H1, CENPF, WDHD1, DLGAP5, ASPM, NUSAP1, RPA2, AURKB, RFC2, PCLAF, ECT2, TMPO, NCAPG, EGFR, DCK, NCAPG2, CDCA3, MCM5,
FBXO5, SNRPB, MCM10, CDK1, COL4A2, MKI67, FANCI, CHAF1A, DNA2, GABPB1, NCAPH, BRIP1, RAD51, CCNE2, HJURP, CCNF, HELLS, PAICS, TSPAN5, CHAF1B, RFC3, MCM7, PRIM2, CDCA8, CENPA,
KIF11, MMP9, LMNB1, NFATC3, MALL, DEPDC1, DSCC1, SMC2, MYBL1, RACGAP1, EXOSC9, TFF3, CDC25A, E2F8, PPAT, SPDL1, RAD51AP1, MCM6, TRIP13, COL6A2, UBE2S, ZNF107, CHEK2, KIF15, LMNB2,
WDR76, POLE2, MCM2, COL1A1, TPX2, CDC20, LAMP5, MYBL2, ORC6, CCNA2, EIF4EBP1, KIF14, DTL, CENPN, MMP12, AURKA, GINS1, MSX1, RRM1, VRK1, RFC5, GINS2, RAD54B, FEN1, SRSF7,
RRM2, DBF4, APOBEC3B, BIRC5, HS3ST1, ENPP2, GINS3, STIL, BUB1B, TEX30, LTF, EXO1, OIP5, SRGN, CEP55, SRSF3, KIF4A, NSD2, BLM, DKK1, S100A9, EZH2, FOXM1, CDC6, BRCA1,
TACSTD2, STMN1, PLK4, ARHGDIB, TOP2A, CKS2, CKS1B, RFWD3, ASF1B, CENPU, PBK, NRGN, RFC4, HBD, HMGB2, DONSON, ANP32E, ZWINT, MCM4, FABP5, CD24, BUB1, HMGB1, ODC1, UBE2C,
MIS18A, H2AZ1, FOSL1, TCL1A, ATAD2, MCM3, NEIL3, KIF18B, CDKN3, F3, TACC3, DNAJC9, MAD2L1
